# thioridazine-5590

Organism: Homo sapiens
Source: Enrichr library Old CMAP
Set type: genes differentially expressed after treatment with a drug or compound
Resource: http://www.broadinstitute.org/cmap/

Up-regulated or higher (100):
- BIRC3 (baculoviral IAP repeat containing 3)
- FABP3 (fatty acid binding protein 3)
- BDKRB1 (bradykinin receptor B1)
- NAB1 (NGFI-A binding protein 1)
- CCL18 (C-C motif chemokine ligand 18)
- TCF25 (TCF25 ribosome quality control complex subunit)
- ATP2B4 (ATPase plasma membrane Ca2+ transporting 4)
- INSIG1 (insulin induced gene 1)
- FBLN1 (fibulin 1)
- WSCD1 (WSC domain sialate O sulfotransferase 1)
- S100A7 (S100 calcium binding protein A7)
- TUBA3C (tubulin alpha 3c)
- S100A2 (S100 calcium binding protein A2)
- S100A8 (S100 calcium binding protein A8)
- SAT1 (spermidine/spermine N1-acetyltransferase 1)
- ACSL5 (acyl-CoA synthetase long chain family member 5)
- TNFRSF11B (TNF receptor superfamily member 11b)
- PVR (PVR cell adhesion molecule)
- GABRD (gamma-aminobutyric acid type A receptor subunit delta)
- CDK19 (cyclin dependent kinase 19)
- CSF1R (colony stimulating factor 1 receptor)
- EGR1 (early growth response 1)
- H2BC15 (H2B clustered histone 15)
- NCAM1 (neural cell adhesion molecule 1)
- DDIT4 (DNA damage inducible transcript 4)
- GPATCH4 (G-patch domain containing 4 (gene/pseudogene))
- A2M (alpha-2-macroglobulin)
- NFKBIB (NFKB inhibitor beta)
- ITPR1 (inositol 1,4,5-trisphosphate receptor type 1)
- BST2 (bone marrow stromal cell antigen 2)
- SLC11A1 (solute carrier family 11 member 1)
- TNFAIP3 (TNF alpha induced protein 3)
- DUSP4 (dual specificity phosphatase 4)
- BUB1 (BUB1 mitotic checkpoint serine/threonine kinase)
- RGS4 (regulator of G protein signaling 4)
- SLC2A3 (solute carrier family 2 member 3)
- ATF3 (activating transcription factor 3)
- KIZ (kizuna centrosomal protein)
- ZNF37BP (zinc finger protein 37B, pseudogene)
- RIGI (RNA sensor RIG-I)
- IFIT1 (interferon induced protein with tetratricopeptide repeats 1)
- FADS3 (fatty acid desaturase 3)
- TLR2 (toll like receptor 2)
- KLF2 (KLF transcription factor 2)
- IRF8 (interferon regulatory factor 8)
- IRS2 (insulin receptor substrate 2)
- TTLL7 (tubulin tyrosine ligase like 7)
- CGA (glycoprotein hormones, alpha polypeptide)
- FBN1 (fibrillin 1)
- HBEGF (heparin binding EGF like growth factor)
- SPOCK2 (SPARC (osteonectin), cwcv and kazal like domains proteoglycan 2)
- GEM (GTP binding protein overexpressed in skeletal muscle)
- KLF6 (KLF transcription factor 6)
- STAC (SH3 and cysteine rich domain)
- CXCL8 (C-X-C motif chemokine ligand 8)
- PHLDA1 (pleckstrin homology like domain family A member 1)
- TIMP3 (TIMP metallopeptidase inhibitor 3)
- DDIT3 (DNA damage inducible transcript 3)
- KLHL24 (kelch like family member 24)
- FSHB (follicle stimulating hormone subunit beta)
- IGSF6 (immunoglobulin superfamily member 6)
- UBA7 (ubiquitin like modifier activating enzyme 7)
- NBL1 (NBL1, DAN family BMP antagonist)
- MAOA (monoamine oxidase A)
- MAFF (MAF bZIP transcription factor F)
- LONRF3 (LON peptidase N-terminal domain and ring finger 3)
- H2BC11 (H2B clustered histone 11)
- GPR85 (G protein-coupled receptor 85)
- CNTNAP2 (contactin associated protein 2)
- CCNG2 (cyclin G2)
- PHOX2A (paired like homeobox 2A)
- CSGALNACT1 (chondroitin sulfate N-acetylgalactosaminyltransferase 1)
- DKK3 (dickkopf Wnt signaling pathway inhibitor 3)
- FAXDC2 (fatty acid hydroxylase domain containing 2)
- LGALS8 (galectin 8)
- KRT23 (keratin 23)
- ISG20 (interferon stimulated exonuclease gene 20)
- JUN (Jun proto-oncogene, AP-1 transcription factor subunit)
- MTHFR (methylenetetrahydrofolate reductase)
- ZNF3 (zinc finger protein 3)
- RBFOX1 (RNA binding fox-1 homolog 1)
- POU2F2 (POU class 2 homeobox 2)
- CD7 (CD7 molecule)
- ERAP1 (endoplasmic reticulum aminopeptidase 1)
- PLA2G3 (phospholipase A2 group III)
- HSPA6 (heat shock protein family A (Hsp70) member 6)
- CFHR4 (complement factor H related 4)
- TENT5C (terminal nucleotidyltransferase 5C)
- MAPK14 (mitogen-activated protein kinase 14)
- CEMIP (cell migration inducing hyaluronidase 1)
- FOS (Fos proto-oncogene, AP-1 transcription factor subunit)
- MT1F (metallothionein 1F)
- MYB (MYB proto-oncogene, transcription factor)
- DIAPH2-AS1 (DIAPH2 antisense RNA 1)
- COL1A1 (collagen type I alpha 1 chain)
- ACP3 (acid phosphatase 3)
- SLC7A11 (solute carrier family 7 member 11)
- CAMK2B (calcium/calmodulin dependent protein kinase II beta)
- PPP1R15A (protein phosphatase 1 regulatory subunit 15A)
- DCX (doublecortin)

Down-regulated or lower (100):
- ZNF286A (zinc finger protein 286A)
- HTR1E (5-hydroxytryptamine receptor 1E)
- SCN1B (sodium voltage-gated channel beta subunit 1)
- GPR19 (G protein-coupled receptor 19)
- WDR25 (WD repeat domain 25)
- TUT1 (terminal uridylyl transferase 1, U6 snRNA-specific)
- C21orf91 (chromosome 21 open reading frame 91)
- ACTL8 (actin like 8)
- FAM131A (family with sequence similarity 131 member A)
- ARID3B (AT-rich interaction domain 3B)
- TFAP4 (transcription factor AP-4)
- SCRN3 (secernin 3)
- TRDMT1 (tRNA aspartic acid methyltransferase 1)
- PADI1 (peptidyl arginine deiminase 1)
- PGBD5 (piggyBac transposable element derived 5)
- PAIP2B (poly(A) binding protein interacting protein 2B)
- LOC730101 (uncharacterized LOC730101)
- EGLN3 (egl-9 family hypoxia inducible factor 3)
- ARHGAP45 (Rho GTPase activating protein 45)
- B4GALT2 (beta-1,4-galactosyltransferase 2)
- BRAF (B-Raf proto-oncogene, serine/threonine kinase)
- MATK (megakaryocyte-associated tyrosine kinase)
- MRPS18C (mitochondrial ribosomal protein S18C)
- CES3 (carboxylesterase 3)
- AAAS (aladin WD repeat nucleoporin)
- ENTPD5 (ectonucleoside triphosphate diphosphohydrolase 5)
- CSTF2T (cleavage stimulation factor subunit 2 tau variant)
- MMP15 (matrix metallopeptidase 15)
- ACAD10 (acyl-CoA dehydrogenase family member 10)
- IFT70A (intraflagellar transport 70A)
- DNMT3B (DNA methyltransferase 3 beta)
- POLR1F (RNA polymerase I subunit F)
- ZNF180 (zinc finger protein 180)
- ONECUT2 (one cut homeobox 2)
- TICAM1 (TIR domain containing adaptor molecule 1)
- ADGRG2 (adhesion G protein-coupled receptor G2)
- PYCR3 (pyrroline-5-carboxylate reductase 3)
- PP14571
- QSER1 (glutamine and serine rich 1)
- RSPH14 (radial spoke head 14 homolog)
- SLC16A6 (solute carrier family 16 member 6)
- MTNAP1 (mitochondrial nucleoid associated protein 1)
- LIN7A (lin-7 cell polarity scaffold A)
- ACTR3B (actin related protein 3B)
- RNF122 (ring finger protein 122)
- RPL23AP32 (ribosomal protein L23a pseudogene 32)
- FSTL3 (follistatin like 3)
- TMEM120B (transmembrane protein 120B)
- CTPS1 (CTP synthase 1)
- PRR15L (proline rich 15 like)
- RHBDF1 (rhomboid 5 homolog 1)
- ADGRA3 (adhesion G protein-coupled receptor A3)
- RAB30 (RAB30, member RAS oncogene family)
- C1QTNF3 (C1q and TNF related 3)
- TRMU (tRNA mitochondrial 2-thiouridylase)
- SLC25A23 (solute carrier family 25 member 23)
- OTUB2 (OTU deubiquitinase, ubiquitin aldehyde binding 2)
- POLR1G (RNA polymerase I subunit G)
- LRRC61 (leucine rich repeat containing 61)
- VASH1 (vasohibin 1)
- LINC00115 (long independently transcribed non-coding RNA 115)
- EFNA3 (ephrin A3)
- NDRG4 (NDRG family member 4)
- HS3ST3A1 (heparan sulfate-glucosamine 3-sulfotransferase 3A1)
- ZDHHC14 (zDHHC palmitoyltransferase 14)
- TBX19 (T-box transcription factor 19)
- HLCS (holocarboxylase synthetase)
- TRPV6 (transient receptor potential cation channel subfamily V member 6)
- CACNG4 (calcium voltage-gated channel auxiliary subunit gamma 4)
- ARHGEF17 (Rho guanine nucleotide exchange factor 17)
- CAPN15 (calpain 15)
- GCNT1 (glucosaminyl (N-acetyl) transferase 1)
- CDK20 (cyclin dependent kinase 20)
- PIGQ (phosphatidylinositol glycan anchor biosynthesis class Q)
- SPRY2 (sprouty RTK signaling antagonist 2)
- ZNF668 (zinc finger protein 668)
- RALGPS2 (Ral GEF with PH domain and SH3 binding motif 2)
- ECHDC3 (enoyl-CoA hydratase domain containing 3)
- THNSL1 (threonine synthase like 1)
- MUL1 (mitochondrial E3 ubiquitin protein ligase 1)
- GNAZ (G protein subunit alpha z)
- GHR (growth hormone receptor)
- TMEM242 (transmembrane protein 242)
- LOC100286895 (cell division cycle 27 homolog pseudogene)
- EPB41L5 (erythrocyte membrane protein band 4.1 like 5)
- CNTRL (centriolin)
- GPRASP1 (G protein-coupled receptor associated sorting protein 1)
- XK (X-linked Kx blood group antigen, Kell and VPS13A binding protein)
- CCNO (cyclin O)
- NT5DC3 (5'-nucleotidase domain containing 3)
- ALDH4A1 (aldehyde dehydrogenase 4 family member A1)
- OAS3 (2'-5'-oligoadenylate synthetase 3)
- LYPD1 (LY6/PLAUR domain containing 1)
- TAP1 (transporter 1, ATP binding cassette subfamily B member)
- DHODH (dihydroorotate dehydrogenase (quinone))
- PCDHA9 (protocadherin alpha 9)
- SLC68A1 (solute carrier family 68 member 1)
- STARD13 (StAR related lipid transfer domain containing 13)
- FADS2 (fatty acid desaturase 2)
- GBP2 (guanylate binding protein 2)
